BRD-K44849676_-666_MCF7_6.0_h_10.0_um
Homo sapiens, Harmonizome dataset LINCS L1000 CMAP Signatures of Differentially Expressed Genes for Small Molecules

Set type: small molecule perturbation
Association: gene-small molecule associations by differential expression of gene following small molecule perturbation
Measurement: gene expression by L1000 assay

Increased expression (60):
- MAT2A (methionine adenosyltransferase 2A)
- CLU (clusterin)
- CTH (cystathionine gamma-lyase)
- ABHD4 (abhydrolase domain containing 4, N-acyl phospholipase B)
- TMT1A (thiol methyltransferase 1A)
- SEL1L3 (SEL1L family member 3)
- ALDH1A1 (aldehyde dehydrogenase 1 family member A1)
- PROM1 (prominin 1)
- MT1F (metallothionein 1F)
- PIR (pirin)
- ADM (adrenomedullin)
- MYC (MYC proto-oncogene, bHLH transcription factor)
- SLC7A11 (solute carrier family 7 member 11)
- TSKU (tsukushi, small leucine rich proteoglycan)
- HOPX (HOP homeobox)
- C5AR1 (complement C5a receptor 1)
- TFPI (tissue factor pathway inhibitor)
- S100A8 (S100 calcium binding protein A8)
- FOLR1 (folate receptor alpha)
- CST3 (cystatin C)
- HERPUD1 (homocysteine inducible ER protein with ubiquitin like domain 1)
- CYP1B1 (cytochrome P450 family 1 subfamily B member 1)
- ASNS (asparagine synthetase (glutamine-hydrolyzing))
- KCNJ16 (potassium inwardly rectifying channel subfamily J member 16)
- CGRRF1 (cell growth regulator with ring finger domain 1)
- DHCR7 (7-dehydrocholesterol reductase)
- FADS2 (fatty acid desaturase 2)
- TGFBI (transforming growth factor beta induced)
- HTATIP2 (HIV-1 Tat interactive protein 2)
- ME1 (malic enzyme 1)
- SLC1A4 (solute carrier family 1 member 4)
- MSMO1 (methylsterol monooxygenase 1)
- SELL (selectin L)
- SLC3A2 (solute carrier family 3 member 2)
- SATB1 (SATB homeobox 1)
- DUSP5 (dual specificity phosphatase 5)
- INSIG1 (insulin induced gene 1)
- CCL19 (C-C motif chemokine ligand 19)
- SCRG1 (stimulator of chondrogenesis 1)
- HMGCS1 (3-hydroxy-3-methylglutaryl-CoA synthase 1)
- RPS4Y1 (ribosomal protein S4 Y-linked 1)
- ABCB6 (ATP binding cassette subfamily B member 6 (LAN blood group))
- AMIGO2 (adhesion molecule with Ig like domain 2)
- CD163 (CD163 molecule)
- CCL18 (C-C motif chemokine ligand 18)
- PLCB3 (phospholipase C beta 3)
- DDIT4 (DNA damage inducible transcript 4)
- DNAJB9 (DnaJ heat shock protein family (Hsp40) member B9)
- BNIP3L (BCL2 interacting protein 3 like)
- 1060P11.3
- CD58 (CD58 molecule)
- GLUL (glutamate-ammonia ligase)
- LPAR2 (lysophosphatidic acid receptor 2)
- INSIG2 (insulin induced gene 2)
- TSPYL5 (TSPY like 5)
- HOXC6 (homeobox C6)
- TIMP4 (TIMP metallopeptidase inhibitor 4)
- HMOX1 (heme oxygenase 1)
- MCOLN1 (mucolipin TRP cation channel 1)
- CPVL (carboxypeptidase vitellogenic like)

Decreased expression (35):
ACP3, ACTN1, BEX3, CA2, COL5A2, CPE, CX3CR1, ENPP2, F2RL1, FAIM, GPM6B, HPGD, ID1, ITPKB, MBP, MYOF, NR2F1, PDZRN3, PFKFB3, PHF10, PLA2G4A, PLEKHM1, RAB11FIP1, RCAN2, RGCC,
RIPK4, SCGB2A1, SCUBE2, SHB, SNX7, SPINK1, TENT4A, TFPI2, TMPRSS2, ZNF395
